# RAB6D

Organism: Homo sapiens
Source: CM4AI KOLF21J CRISPRi Gene Perturbation Atlas, Harmonizome

Up-regulated genes (226):
ABCA8 ACACA ACSBG2 ACSM4 ACSS1 ACTR3B ACTR3C ACY3 ADCY4 AGTR1 AGTRAP AKR1D1 APC2 ARHGEF15 ARMS2 ARSH ASB12 ASB17 ASB4 ASPA ASXL2 ATP13A5 ATP8A1 BCL2A1 BIN2
BPGM BRICD5 BTG4 C1QL3 C5AR2 C7orf57 C8orf48 C9orf152 CACNG2 CACNG3 CATSPERT CC2D2B CCDC166 CCL28 CCNA1 CD19 CD248 CD84 CDH5 CFAP107 CGB2 CIMAP1A CIMAP1B CKMT2 CLDN5
CLIC5 CNGB1 CNR2 COL6A2 COX8C CRIP2 CSAG2 CTDSPL2 CTXND2 CXorf38 CYB5R1 CYP2E1 DALRD3 DFFB DHH DNAH5 DNAJB7 DRICH1 DUSP10 EID2 ELF4 ETV2 EXTL1 F2RL2 FAM153A
FAM9B FBLN7 FCRL5 FMR1NB FOLR2 FOXI2 FRMPD1 FRMPD2 GALNT4 GFRA3 GFY GJA3 GJB3 GPR183 GPR34 GRAP2 GRK1 GRM6 H2BC8 H3C13 HBA2 HESX1 HK1 HRG HSF4
IFI35 IMPG2 INTS6 IRF5 IZUMO1 JAK3 KCNH4 KCNJ8 KCNT1 KIAA2012 LCN15 LCN2 LMX1B LOC124909439 LONRF3 LRG1 LRRC74A LRTM2 MBD2 METTL21C MFSD6L MGRN1 MMD2 MS4A13 MS4A4A
MS4A4E MSX1 MTA1 MTTP MUC5B MUCL3 MYH15 MYH2 NGB NIBAN3 NMUR2 NOS2 NUTM2D NXPE4 OCM OLAH OPALIN OR2L2 OR2L5 OTP OTUD6A OXT PADI3 PARP3 PCDHB12
PCDHB9 PCDHGA7 PCSK1N PDE1B PDYN PENK PFN4 PGR PHF24 PI16 PKP3 PLA2G5 PPBP PPM1K PRODH PROZ PRR3 PRR35 PRSS21 PVR RADX RBM24 RFPL3 RIBC1 RIC8A
RMND1 RNF19A RSPH6A RTP3 SAG SAMD5 SATB2 SLC22A31 SLC25A34 SLC26A4 SLC35A4 SLC52A1 SLC9C2 SMIM36 SMIM43 SPATA31H1 SPDYE2B SPNS2 SSX3 STYXL2 SYTL4 TAL2 TAS2R13 TAS2R40 TBX15
TBX6 TCEA3 TCP11L2 TDO2 TEKT5 TEKTL1 TEX29 TLR7 TMEM106A TMEM235 TMEM238L TMPRSS11F TMSB15C TRIM7 TRPM8 TTC31 TUBB8B TXLNB UBXN10 UNC45B USP50 VAV1 VIPAS39 YIPF7 ZDHHC14
ZMYND15
